# P2RX1

Organism: Homo sapiens
Source: Harmonizome dataset LINCS L1000 CMAP CRISPR Knockout Consensus Signatures
Set type: gene perturbation
Association: gene-gene associations by differential expression of gene A following perturbation of gene B
Measurement: gene expression by L1000 assay

purinergic receptor P2X, ligand gated ion channel, 1. The protein encoded by this gene belongs to the P2X family of G-protein-coupled receptors. These proteins can form homo-and heterotimers and function as ATP-gated ion channels and mediate rapid and selective permeability to cations. This protein is primarily localized to smooth muscle where binds ATP and mediates synaptic transmission between neurons and from neurons to smooth muscle and may being responsible for sympathetic vasoconstriction in small arteries, arterioles and vas deferens. Mouse studies suggest that this receptor is essential for normal male reproductive function. This protein may also be involved in promoting apoptosis. [provided by RefSeq, Jun 2013] (NCBI Entrez Gene Database, 5023)

Increased expression (250):
ADO XIC CA2 KLK10 CRABP2 PXDN HSPA1A MYH10 NPIPB3 S100A10 KRT14 IGFBP6 AMOTL2 EEF1A2 CLTB XPO7 TACSTD2 STK10 FLNA CRYAB ANXA3 SFRP4 KLK5 IFI27 EGR2
VCL RHCG CCND2 BMP2 PIK3CD SNCA KLK11 AREG AHNAK MFAP5 ZBED2 CDA ELANE ATP8B1 TGM1 INHBA SERPINB2 PLEKHM1 HNRNPAB HMOX1 HOMER3 MSLN CRCT1 TNNT1 VPREB1
PTPRE PTHLH TNFRSF10B PDZK1IP1 WT1 EPHA2 KLF6 CLIC3 KLK7 TGFBR2 PIEZO1 TFPI2 WWC1 SGK1 FERMT1 PODXL ADGRG6 KRT18 CLIP2 DDX21 STC2 UBE2G2 GAB2 FAF2 EPS8L1
SOX11 MYO1B TTC39A PNMA8A STIP1 ECM1 TNNC1 DUSP7 SPRR3 NOP16 NRBF2 CRISP3 NELL1 FHL1 AZU1 GSTP1 CDV3 GATA6 PRKD2 GADD45A FOLR1 PAWR RRS1 PKD2 EHD3
INAVA EXT1 MICAL1 ODC1 WIPI1 ANKRD11 JCAD JUP GOLM1 SPRR2B WASHC4 GOLGA8A ARG2 NBEAL2 DLST GNAI1 RAPGEF2 RHOF F2RL1 JMJD1C SIRPA ARHGAP29 PTGER4 ADAT1 PKP2
FZD2 HSPA9 FHOD3 TARP NXN CHEK1 PYCARD LCN2 ZYX MACF1 WDR26 RGCC MAP7 TRIB3 SCG5 TFF1 SPRR1A KRT13 MS4A3 CLEC11A HSPB8 PELI1 EML1 WNK1 KLK8
FUT1 PRTN3 HSPA4L LTBP2 CDH16 EIF2S3 KLC1 PCSK1N MYOF ITGAM PRNP ELF4 DSG1 TUBB6 MCL1 KLK13 SLC7A5 MICB CRYBG1 CARD10 COL4A6 HSP90AB1 RNF167 RAB11FIP1 POLR3G
FASTKD5 TUFT1 PAPSS2 HIP1 HAS2 KCTD12 TRIM16 RNF10 STK38 RNF44 JAK1 CALB1 DENND3 PLK2 RASSF2 DDX3X UPP1 CDH13 MYO1D LARP1 SIRT3 RFTN1 FST MATN2 BEX4
FGFBP1 VAMP8 ZDHHC11 DSG3 HSPA5 SYNE3 FLRT3 KLF4 MSN CLN8 FTO AFF1 ITGB7 ADCY9 DIAPH1 SULF1 FILIP1L MMP3 SEC14L1 CTNND1 MN1 CHST11 LPCAT1 MARCHF8 RTN2
CUX1 FLII MPDZ PPRC1 PBX3 SLC39A6 NT5E LRRFIP1 AKR1B1 SLPI ADIRF PALLD MCM3AP STX3 VDAC2 SOWAHC PDIA6 RIPK4 CHD7 JMJD6 CTSD RREB1 PHIP TMEM255A KCNK12

Decreased expression (250):
HSPB1 SERPINF1 LTF LYZ TNC LYN SSBP2 ITGAE ZBTB18 SCD5 CD163 SNAP25 APOBEC3G CHI3L2 CTSH CDKN2C TMT1A RPS4Y1 NNMT SERPINA3 CCL19 MANSC1 CP LMO3 PTGS2
APOC2 TFPI NRN1 SAT1 OLFM1 PMP22 GSTO1 RHOB TGFBI RNASE1 AGR2 OPHN1 PRPS2 C1S IDO1 HNMT CCL20 EPS8 SDC2 NPM3 S100A2 RPA3 ADAMDEC1 TSC22D1 GPR37
IGFBP5 PLPP3 CST3 SAMSN1 TMEM14B TCIM TCTN2 RARRES1 LPAR6 SELENOF COPS7A PLCB1 GLUL PIR CCP110 SERPINA1 PLOD2 ZNF552 PDK3 APOC1 F3 CHI3L1 VCAM1 CD2 KDM5D
S100A9 CADM1 PLTP PTGDS ACSL5 AKR1C3 LY75 HLA-DMB C1orf115 NTS NPY BCL2A1 SLC15A2 SLC26A2 ENO2 TMEM176A LGALS13 IKBKE LY86 CDK1 AKAP7 TFF3 GATM TMX1 HMGCS1
NSL1 SELENOW MKNK1 KYNU H2AC8 MGP ALOX5 TXNDC9 SORD ARB2A MMP7 CXCL13 HLA-DOB KCNJ2 RAMP1 CNN3 CLEC2B ZNF226 IQGAP2 RNASE6 MS4A6A NDUFB5 CFB FADS1 SELENOP
CHN2 GIMAP5 CXCL9 RBM3 CYP27A1 CRYL1 C1QA PSMC6 DRC9 CLEC7A PPP2R3C ENPP4 RAB13 PCP4 C1R SCRG1 CLDN10 ALG6 GRIA2 CXCL10 GCA GNG10 HP RUBCNL AGA
PRKACB LGMN ICA1 TSPAN6 DEPTOR SLC5A6 DCXR SRC IDH2 TMEM126B TBC1D9 MT1M LEF1 MOXD1 CD300A AK4 TMEM14A EFHC2 HS2ST1 MS4A4A VSIG4 ZDHHC6 SERPINB9 CTNNA2 CD83
PLEKHF2 BIRC3 DLK1 MS4A1 PDLIM4 TMEM106B NME4 ING3 CD69 ALG5 TMEM176B METTL5 EPHA4 EPHB2 SUB1 EMID1 COMT GTPBP8 LYPLA1 TLK1 AQP4 AKR7A2 CHEK2 BTBD3 RAPSN
CPB1 CMAHP SIDT1 CCL15 AQP9 FUCA1 POLR1D FOXF1 MX2 VAMP4 DMAC2L SKP2 BEX1 CHPT1 PLPPR4 C3 EVI2A ENPP2 IPCEF1 UFL1 CNPY3 GNG4 ITGB3BP CDKN3 PGF
CXCL8 CHN1 C1orf174 C1QB COMMD8 CD36 SEC23A KRT10 AZF1 TASP1 POLE2 DCLK1 TLR5 DPM1 GABRP NDP NME5 SAR1B ELOVL5 CD3E FOLR2 CNIH1 SMYD2 FMO3 DAPK1

Link: https://ncbi.nlm.nih.gov/gene/5023
